Gene set: NCKAP1L
Species: Homo sapiens
Database: Harmonizome dataset LINCS L1000 CMAP CRISPR Knockout Consensus Signatures
Description: NCK-associated protein 1-like. This gene encodes a member of the HEM family of tissue-specific transmembrane proteins which are highly conserved from invertebrates through mammals. This gene is only expressed in hematopoietic cells. The encoded protein is a part of the Scar/WAVE complex which plays an important role in regulating cell shape in both metazoans and plants. Alternatively spliced transcript variants encoding different isoforms have been found.[provided by RefSeq, May 2010] (NCBI Entrez Gene Database, 3071)
Link: https://ncbi.nlm.nih.gov/gene/3071
Set type: gene perturbation
Association: gene-gene associations by differential expression of gene A following perturbation of gene B
Measurement: gene expression by L1000 assay

Increased expression (249):
EEF1A2, SYNGR3, LEF1, CD40, FGFR1, BEX1, MEN1, S100A10, CHGB, USP7, CPE, CD200, NTS, CLU, SERPINE2, TFPI2, LAMB1, HOXC6, NID1, CA2, ARG2, SIRT3, GOLGA8A, SELENOP, MAGEA3,
ALDH1A1, CCL19, EPB41L3, COL6A2, SPARCL1, SRC, CST1, LYZ, EDNRB, COL15A1, AKR1B10, SLC6A8, CAV1, GZMB, COL5A2, SLC16A1, MAGEA1, MAGEA12, OLFM1, TFF1, APOA1, NEFH, ARNT2, PRAME, MMP9,
PTCH1, GNG11, ROBO1, COL6A1, NLGN4X, SEZ6L2, RGS5, TFPI, SNX10, TAC1, RNF128, DMTF1, UGT2B15, PTGER3, DNAJA3, C1R, HEPH, RUFY3, LOXL1, TM4SF4, ZFPM2, RGS13, MATN2, SST, TFF3,
TATDN2, C1S, NDN, SPRR2B, ASPH, F13A1, SEMA6A, PDE10A, SI, SFRP1, PCSK1, COL1A2, CADM1, GZMA, PLCB4, PHLDA1, ACKR1, ACADVL, L1CAM, FZD10, VWF, UGT2B17, SPARC, CDC20, CYP26B1,
TMPRSS11E, GSTM3, MERTK, DPYSL3, ADAMDEC1, PROS1, DAXX, PTGS2, CD99, TSPAN4, CYP3A5, CRISPLD2, PRPH, GPR161, TWIST1, NR5A2, FILIP1L, G0S2, NETO2, SYCP2, PAFAH1B1, CFD, HSPA4, AADAC, PRKCA,
GYG2, SELE, DEFA5, ADAT1, SELP, ABCA8, SYT1, RRS1, TUBB2B, TMX4, HNRNPH3, GUSBP3, MARCKS, APOB, GRB14, ENPP2, HSPB8, SLC2A5, BEX3, NPY1R, ADCY1, ABCB1, REEP1, TBC1D9, TSPAN13,
KRT20, ADAMTS1, SLC39A14, COL14A1, SERPINA1, PLTP, NAP1L3, ECM1, CXCL9, NEFM, PCOLCE, TSPAN7, PLXNC1, PAN2, GCH1, SCD5, NRN1, DKK3, CFI, CARD10, RADX, SPON2, IGF2BP3, CDH17, SPINK1,
PDK4, MSL1, CYTL1, ADGRG2, ALDH5A1, SERPINB9, PDLIM5, ACTA1, LGALS4, MYH2, HSD17B2, LAMC1, SNAI2, RAPGEF4, OGN, CST3, DLK1, ASAP1, CRCT1, FGFR2, MYOT, DCHS1, HHIPL2, NDUFB4, FOXF1,
PBX1, SLC16A4, CD93, ACOT7, FNBP1L, ETFB, MSX1, SEMA3C, PLEKHA5, SMC1A, TMEFF1, STMN2, ZNF83, TLE1, GZMH, FBXO21, MEP1A, PRDX2, CELSR2, EIF5B, LAMA4, MXRA5, CA3, DBN1, ST3GAL6,
PLA2G2D, LOXL2, CD8A, ANKRD11, CAMK2N1, APOH, FABP4, NDRG1, DHRS11, ADRA2A, TLE4, NR1H3, PLCG1, MTF2, NUCKS1, PSAT1, FABP1, MFAP4, DDX21, FAM169A, ARHGAP29, INHBB, CGA, FOXF2

Decreased expression (249):
ZDHHC6, LCN2, IFI44L, SSBP2, TNFSF10, TACSTD2, MX1, IFI6, IFI44, LTF, KRT7, GABRP, SORBS2, ENC1, ICAM2, PROM1, IFIT1, CTNND1, GPRC5A, STK26, LIMCH1, EYA2, ALCAM, OAS2, POSTN,
DIPK1A, MUC4, SLC5A6, MYB, IGLL1, CASP10, SIK1, SMAD7, TNIP1, COBL, CD74, FABP7, BIK, BTG2, TMC5, EHF, TSPAN1, CD9, PLBD1, IFIH1, LGALS9, NEBL, PLAAT4, ABLIM1, H2BC5,
ALDH2, BPIFA1, CST6, TIMM22, UBE2L6, GFAP, AGAP1, COG7, TGM2, CDCA4, MSMB, ALDH3B1, CRIP1, SLC15A2, LGALS1, HTRA1, SLC44A4, SCGB1A1, NME5, AOC1, HERC6, LAMP3, TNFAIP3, H1-2, FAM107A,
CXCL8, ARHGAP22, ALOX5AP, HDAC9, TPSAB1, FOLR1, LTBP2, NPM3, TPPP3, HCRT, STK38L, GSTP1, IFIT5, CRLF1, CTSH, SIX2, TPM4, BCL7B, FOXC1, FGF1, LYN, NDRG2, CYP4B1, NQO1, NPC2,
KRT19, CLDN3, SLPI, LBH, WASL, CALR, ACOT9, CCL20, CTSS, AQP3, LGALS3, MAN1C1, WASHC4, RHOB, IDH2, EFHC2, YWHAE, SAMHD1, CAPG, RSAD2, TSPO, FOXJ1, OAT, ISG15, BBOX1,
WFDC2, SMURF2, NPR3, CSTA, TFCP2L1, RELB, PTGES, BCL3, MAP7, SORD, CYP1B1, CES1, RELA, QDPR, KLK11, CHP1, OAS3, USP18, CLDN4, RNF167, MZB1, LITAF, CUEDC1, S100A11, MX2,
LAPTM5, OAS1, NFATC3, COMT, VTCN1, IFIT3, NINJ2, VWA5A, CD300A, IRF7, GALNT6, DEFB1, ARMCX1, RABGAP1L, ANXA3, SH3YL1, PTP4A1, PPP1R13L, GALC, HLA-DQA1, FOSB, ARHGAP26, ATF3, RTP4, EFNB2,
SPRED2, PLEKHS1, HPCAL1, BIN1, IFIT2, MYCN, ALDH8A1, HSPA14, TRIP6, PODXL, EPB41L4B, RPS4Y1, SLC1A1, CFAP45, SCNN1B, AMPD3, CRYM, PLK1, SLC34A2, RTN3, HERC5, PER2, CRYAB, FAM171A1, WDR7,
DUSP10, RAB6A, ERMP1, COL9A2, PGC, JUNB, PLEKHB1, IRF6, COX7A1, EXPH5, SIDT1, OXA1L, PTPRO, SH3GLB2, SGMS1, KCTD12, OLFML2A, XAF1, CNTN1, EPB41L1, CLMN, ATP6V1E1, TUBA4A, RGS2, PBX3,
PRSS12, NCAN, TRIM29, CTBP2, PIPOX, SORL1, NAT1, CD37, DDX60, DPYD, CYBA, RIGI, IRF9, STAT1, BSPRY, BCL7A, VPS37B, AK1, RNF19B, RMDN3, SSBP3, CRYBG3, ELF5, S100A14
